Organism: Homo sapiens
Source: Enrichr library LINCS L1000 Chem Pert Consensus Sigs
Set type: genes differentially expressed after treatment with a drug or compound
Resource: https://maayanlab.cloud/sigcom-lincs/#/Download

Up-regulated or higher (245):
S100A8 MAT2A SGK1 STK39 TNNT1 AGR2 EIF5 TCAF1 PRPF19 SPINT2 PKP2 FOXL2 CYP11A1 KLK10 CLEC11A ISLR FTH1 IARS2 ZNF185 COL5A2 ELF3 AKR1B10 PTPN3 CITED2 RCBTB2
PTP4A1 GPD1L DNAJC7 C3 CLIC3 LCN2 ESR1 IRS2 PTEN CILP SCNN1A GABRP LAMP5 ZDHHC13 CEACAM7 ATP6V0D1 TSC22D3 GNPTAB PTPRE DCN OGN KLK7 ZNF318 PCSK5 FZD2
PSAT1 GPX2 PYCARD EDEM1 RGS4 NEFM FCN1 SLPI NRIP1 SFRP4 CALB2 SCGB2A1 TLE4 EIF5A P3H2 MCL1 NRCAM GCNT3 SSPN F2RL1 DPYSL2 OLFM4 PTCH1 ALDH1A2 NPTX2
SIK1 RAB8A BID F3 NAMPT HOXC6 CD320 NUTF2 CCN2 SLC47A1 MSLN LANCL2 MPO ZNF217 PRPH STMN2 SUPV3L1 AZGP1 PITX1 SERINC5 MNDA OLFML1 MUC5B MAP3K9 WASF1
STEAP1 PRPF4 GREB1 ANXA6 AEBP1 DTX4 OMD COL16A1 NSG1 GCH1 FUT8 NEFH FGL2 COL10A1 ZNF516 HSD3B2 KRT15 NOTCH2NLA SLC61A1 SLC30A1 NFATC3 WT1 TMPO INAVA PEX11A
NFKBIA RET CYTL1 CFD TRH VCAN PDZK1 TBL1XR1 SYBU LYZ FBLN1 SERPINB5 NBPF10 PEG3 PRG2 GSTA1 TRA2A COLEC11 DSP EPB41L1 WDR7 SRGN QPCT PUF60 SIAH2
COL14A1 CHAC1 SPR STK38 ELOVL4 GRHL2 TFF1 HTR2B LPCAT4 XK KRT13 TMEM164 RNASET2 TBC1D9B C1S PERP NHERF1 WNT4 RBP1 MTMR11 DLK1 ELANE MUC16 GOLM1 OSR2
GULP1 COL15A1 DUSP5 CEBPD OPN3 MED24 RCOR1 S100P DHCR24 POU4F1 DDIT4 TRAPPC3 JAK2 PTGER3 STEAP3 NR0B1 HNRNPA0 ELAVL4 RAD23B ATP1B3 MUC4 CMAS AOX1 STUB1 ALDH3A1
NOTCH2 STIMATE ME1 DSC3 HIRA UQCRFS1 THSD7A PRSS3 MS4A3 MTERF3 CSTA TBC1D9 ADGRG2 RTN3 PGD ASS1 ZNF423 PXMP2 NSDHL CALB1 HBD VLDLR PDCD4 LEF1 NID2
RARRES2 USP1 VSNL1 PDGFRL CALCA MAPK1IP1L SLC31A2 DHRS2 EFNA4 CXCL12 LMNB1 HSPA12A AHNAK C7 AREL1 STAR PPM1A MATN2 EPB41L4B PATJ

Down-regulated or lower (244):
A2M, ABCG1, ACSL3, ADAM9, ADGRF5, ADK, ADORA2B, AIM2, AQP1, ARMCX2, ASPH, BBS4, BBX, BEX4, BMP2, BTG3, C4BPA, CACNA1A, CALM3, CAMK2N1, CAST, CBX6, CCDC90B, CCL22, CCR7,
CCRL2, CD300A, CD36, CD84, CEP57, CETN3, CHMP4A, CHN1, CLEC3B, CLU, CNPY3, COLEC12, CORO1C, CP, CPVL, CREB1, CRELD2, CREM, CRK, CSRP2, CX3CL1, CXADR, CXCL14, CYB561, CYP27A1,
DEFA5, DEFA6, DHRS7, DNAJB9, DNASE1L3, DST, EFHD1, ENO2, ENPP2, EPHA4, EPS8, ERGIC2, FKBP11, FMO3, FN1, FRYL, GDF15, GEM, GFAP, GIMAP5, GIMAP6, GMNN, GNAS, GNG11, GPC3,
GPC4, GPM6A, GPNMB, GPR88, GPRC5B, GPX3, GRB10, GRB7, GREM1, GSTO1, GUCY1A1, HDAC6, HEY1, HIP1, HLA-B, HMG20B, HNMT, HOXA5, HPGD, HTATIP2, IDO1, IFI44L, IFIH1, IFIT1, IL13RA1,
IL13RA2, IL2RB, IL7R, IMPDH2, INSM1, IRF9, ISG15, ITGAV, ITPKB, KCNJ15, KIF5B, KLF9, KMO, LAGE3, LAMP3, LIMA1, LIMCH1, LIMS1, LMNA, LMO3, LPL, LRRFIP1, LYPD1, LYPLA1, MACF1,
MAFF, MAGEA6, MAPK6, MBP, MED13, MERTK, MET, METTL5, MICALL1, MMP10, MMP9, MRPS16, MT1E, MX1, MXRA7, MYBPC1, NGRN, NR1D2, NSA2, NSFL1C, NTRK2, OARD1, OAS1, OAS2, OXTR,
P4HA1, P4HTM, PARVB, PCDH17, PER3, PFKP, PFN2, PIK3IP1, PILRB, PIP4K2A, PKIA, PKIG, PLA2G4C, PLEKHB1, PLIN2, PMP22, POSTN, PPA1, PPDPF, PSMA7, PSMB8, PTGS2, PTN, PXDC1, R3HDM4,
RAB13, RBX1, RDX, REG3A, RETREG1, RNASE1, RPA3, RPS27L, RUNX3, SALL2, SAT1, SC5D, SCD, SDC2, SDC4, SELENOW, SELL, SFTPA2, SFTPB, SFTPC, SFTPD, SLC1A3, SLC2A10, SLC30A9, SLCO2B1,
SMARCA1, SNX11, SORBS3, SOWAHC, SPARCL1, SPATS2L, SPINK2, SQSTM1, SRC, STAP2, SV2A, SYNM, TAGLN2, TCEAL9, TCF7, TCIM, TCTA, TIMP3, TLR4, TNC, TNFSF10, TNIK, TRIOBP, TRIP6, TUBB2A,
TUBB2B, TXNDC9, UBL3, UCP2, VAMP4, VPS72, VWF, XAF1, YIPF6, YME1L1, ZBTB38, ZKSCAN1, ZNF22, ZNF281, ZNF395, ZNF430, ZNF91, ZSCAN18, ZWILCH

Set: Ritanserin
